Organism: Homo sapiens
Source: Harmonizome dataset LINCS L1000 CMAP Signatures of Differentially Expressed Genes for Small Molecules
Set type: small molecule perturbation
Association: gene-small molecule associations by differential expression of gene following small molecule perturbation
Measurement: gene expression by L1000 assay

Increased expression (7):
- 1060P11.3
- FTH1 (ferritin heavy chain 1)
- H1-2 (H1.2 linker histone, cluster member)
- HERPUD1 (homocysteine inducible ER protein with ubiquitin like domain 1)
- LPAR6 (lysophosphatidic acid receptor 6)
- MUC4 (mucin 4, cell surface associated)
- PPOX (protoporphyrinogen oxidase)

Decreased expression (9):
- PCDH9 (protocadherin 9)
- TSPAN8 (tetraspanin 8)
- GSTM3 (glutathione S-transferase mu 3)
- CNPY3 (canopy FGF signaling regulator 3)
- PDE8B (phosphodiesterase 8B)
- FERMT2 (FERM domain containing kindlin 2)
- CDKN2A (cyclin dependent kinase inhibitor 2A)
- DLC1 (DLC1 Rho GTPase activating protein)
- ADD3 (adducin 3)

Gene list: BRD-K68867920_-666_MCF7_6.0_h_10.0_um
